# CPC006 MCF7 24H-BRD-K25737009-40.0

Organism: Homo sapiens
Source: Enrichr library LINCS L1000 Chem Pert
Set type: genes differentially expressed after treatment with a drug or compound
Resource: https://clue.io/

Up-regulated or higher (335):
AASS ABCA1 ABHD2 ACAN ACAP1 ACD ACOT9 ACP1 ACP2 ACTG1 ACVR1B ADAM10 ADAM11 ADAM28 ADAMTS5 ADCYAP1 ADH5 AGGF1 AGO2 AIMP2 AK2 AKIRIN2-AS1 AKR1A1 AKR1C2 AKT1
ALDOB AMACR AMT AMZ2 ANKRD12 ANKRD17 ANP32A AP2S1 APBB2 APEH APOE APOO ARHGAP33 ARHGAP35 ARHGEF3 ARID4B ARID5B ASB4 ASMTL ASRGL1 ATP11B ATP2C1 ATP5F1D ATRAID BACE1
BAP1 BATF BBLN BCAS3 BHLHE40 BHMT BIRC2 BNC2 BUB1 C11ORF48 C2CD2L C2CD5 C5 CACNA2D2 CACNG4 CACNG5 CAPZA2 CARMIL1 CAV2 CAV3 CBLL1 CCDC106 CCDC144A CCDC40 CCDC86
CCL19 CCL25 CCNG2 CCR9 CD209 CD40 CD44 CD81 CD99 CDC42EP1 CDH10 CDH15 CDHR1 CDKN2D CEP135 CEP68 CEP76 CEP83 CERS6 CETN1 CFAP68 CFH CGGBP1 CHEK1 CHMP4A
CHN2 CHPF2 CHRNA9 CHST10 CHST5 CLDN7 CLN3 CLU CNPY2 CNTN1 COL8A2 COLGALT2 COPS8 COQ8A CORIN COX16 CPD CPED1 CPNE6 CPSF6 CRCP CREB1 CREBL2 CROCC CRTAP
CRTC3 CRY2 CSN1S1 CTBP1 CTNS CTRB2 CUL5 CXCR3 CYB5A CYLD CYP2J2 CYP2W1 CZIB DCAF10 DCLK2 DDX18 DDX3X DGLUCY DHRS7 DICER1 DLEC1 DNAJB1 DNMT3L DPH2 DPM2
DPYSL3 DRD2 DTL DYNC2LI1 DYNLT1 EDEM3 EDN1 EGF EIF2S2 EIF6 ELAVL1 ELP3 EN1 ENSA ENTPD1 EP300 EPN2 EPOR ERC2 ERGIC3 ERLIN1 ERMP1 ESR1 ETV2 ETV5
EZH1 FAIM FAM13B FAM20B FAM50A FBXL12 FCER1G FERRY3 FGD1 FOXC2 FOXE1 FOXF1 FOXRED2 FRS3 FSCN1 FUT1 GABRB3 GCAT GCFC2 GDI2 GRIK5 GTF2H3 H2BC21 HBEGF HCRTR2
HDAC1 HDGFL3 HEMK1 HFE HIC2 HLF HNF4A HNF4G HNRNPH2 HOMER2 HRC HSD17B11 HSPA13 HSPH1 IAPP IDH2 IGF1R IGHM IKBKB IKBKE IL4R ITGB1 JPT2 JUN KAT7
KCNK7 KHDRBS3 KIF15 KLHL21 KNL1 KRT5 LAP3 LIMCH1 LMO4 LOC339290 MAIP1 MAP2K4 MAU2 MBNL1 MBNL2 MELK MIA2 MPIG6B MRPL20 MTNAP1 MVB12B NPC1 NUDT7 NUP62 NUSAP1
OTOF PAX4 PKLR PKP3 PLCE1 PLEC PLOD2 PLP1 PLS1 PLS3 PLSCR2 PLXDC1 PLXNA1 PLXNB1 PMM2 PNLIPRP2 PODXL POLE2 POLR3F POP5 POU5F1P4 PPARG PPP6R1 PRKAR1A PROS1
PRY PTK2B PTPRA PUDP PWP1 PYY REEP5 REG1CP RERE RFX1 RIMS2 RPA2 RPL18 RPL31 SERPINB3 SGF29 SH3BP5 SIGLEC8 SIKE1 SLC22A1 SLC25A13 SLC29A1 SLC30A10 SLC38A6 SLC38A7
SLC3A2 SLC52A1 SMC1A SNHG20 SNX6 SOD2 SPEN SPICE1 SPN SPPL2B SQLE SRPK3 SSBP2 SSTR3 STIMATE SYK SYNGR3 TANK TBC1D1 TIGAR TIMM8A TKFC TLCD3A TMEM106C TMEM258
TMEM39B TPM1 TRMO UBE2C UBQLN2 UNC93B1 VWA7 WASHC3 ZWINT ZXDB

Down-regulated or lower (285):
HUS1, BBLN, CASK, DUSP14, PRMT8, GZMK, NENF, CLCNKB, GML, C2CD2, ASB1, MAPKAPK5, CDH18, KYAT3, PHGDH, CD86, FUBP1, NPRL3, ACOX1, CCT5, MARS1, ARHGDIB, KIFBP, RAB31, TCFL5,
EHD2, FBXW4P1, ASMT, ATP8B4, TOR1A, STAT5B, TEDC2, MRPS16, WBP1L, CR2, CXCL2, PSMG1, CDC25A, ZNF362, ADGRG1, GORASP2, COL4A6, ADAM3A, MOG, SCCPDH, ETAA1, GUCA2B, DBN1, CDC16, NPY,
MYO10, P4HA2, TRAPPC6A, PTPN21, CASP10, MGRN1, DNAJC4, CNOT4, COPB2, KLF15, ATG14, GABPA, RALB, ACTR5, ELAVL1, ANKHD1, AHCYL2, IL1R1, CDKL5, DLX4, AAGAB, AGXT, CGA, GABBR1, BRD3,
CER1, CAPRIN1, APAF1, SACK1E, TGFBR2, ARL1, EEF1G, ELK4, CD3G, KLHL22, LSM14A, CD47, CIAPIN1, CTSE, GUCY1A2, LRRC41, ADCY1, CTNNA1, LSR, FERMT2, P2RY13, NIBAN1, ATP5MJ, ARHGEF2, DSP,
EGFR, SRC, KNG1, TRAM2, BRD3OS, ARL6IP4, BABAM2, GRK3, TAOK2, COA1, MIIP, HPCAL4, GRIN1, ADAM5, ZDHHC6, ADH5, GPR161, GK, PAK4, ATP9A, FRZB, CLEC5A, FBRS, CMPK1, CDC14B,
NALF2, MAPK9, CENPA, ARHGAP26, CRISP3, CAPNS1, CMA1, FAM120A, HFE, ANKLE2, CACNG1, TDRD3, CD7, ARHGEF16, CLSTN1, ILF2, GPR88, RETREG1, AMD1, PPIA, CAPN9, DICER1, FLAD1, ITIH3, DCAKD,
CACNG2, PTK2, ANXA2, SATB1, TFDP1, ARHGEF12, KCNN4, ANKRD36BP2, AXIN1, HNRNPC, ATXN7L1, ANKRD13C-DT, IL6ST, CHI3L1, PLEKHJ1, ASAH1, CDHR5, CAPN3, AKTIP, GAS7, HDLBP, PTPRC, FCGRT, FKBP1A, ST3GAL5,
KSR1, ANXA3, CPNE3, ZC2HC1C, ADGRA2, PMS2P1, GPX7, DIMT1, CREBBP, SYNE2, GPATCH3, HSD17B12, WIPF2, ALDH4A1, PMS2P3, CD84, MFSD1, BGN, ELMO1, GPALPP1, CRYBB1, CYP2C9, IGFBP1, DAZAP1, DNAJA2,
GNPAT, FZR1, SOS2, COX7A2, H2AC6, IFFO1, PRUNE1, FLJ11292, ATP2A3, GPLD1, KIF14, BBIP1, FAM168A, NVL, KRTAP9-9, MBTPS1, CYP1A1, APBB2, PEX11A, H2AC4, APPBP2, ASTN1, IKBKB, COX7B, OXCT1,
JMJD6, ACTB, ASB8, ESYT1, DUSP3, CD4, MTNR1B, DNAJB5, ALDOC, GFI1B, WASF3, GPM6A, FZD9, HPCA, ALAD, TIMM17B, ARHGAP35, GHR, CES3, ASGR1, GPD2, ANKRD12, ARMC8, CCL8, BAIAP2,
PPFIBP2, PMS2P5, CALR, COL5A1, RAB27A, IKBKE, GABRG2, BCAR3, NRTN, GTF2A1, ANKRD2, NRP1, CYP51A1, ATIC, DAXX, PPP2R5B, AGER, NRSN2, DEGS1, AFF1, FASTKD5, FUT2, AMH, PLXND1, FOLH1,
BCL6, ITGB5, BBS10, ATP6V1D, FXYD3, MEST, GFPT1, PAFAH1B3, CDS2, PATJ
